LJP006 HS578T 3H-sorafenib-10
Homo sapiens, Enrichr library LINCS L1000 Chem Pert

Set type: genes differentially expressed after treatment with a drug or compound
Resource: https://clue.io/

Up-regulated or higher (35):
- HOXA5 (homeobox A5)
- EPAS1 (endothelial PAS domain protein 1)
- SPINK2 (serine peptidase inhibitor Kazal type 2)
- PER3 (period circadian regulator 3)
- FBLN1 (fibulin 1)
- A2M (alpha-2-macroglobulin)
- RPS6KA2 (ribosomal protein S6 kinase A2)
- ADH1B (alcohol dehydrogenase 1B (class I), beta polypeptide)
- CYB561 (cytochrome b561)
- TDO2 (tryptophan 2,3-dioxygenase)
- CD52 (CD52 molecule)
- HOXB7 (homeobox B7)
- HOXB6 (homeobox B6)
- CEP57 (centrosomal protein 57)
- MAN1C1 (mannosidase alpha class 1C member 1)
- DDIT4 (DNA damage inducible transcript 4)
- MEIS2 (Meis homeobox 2)
- CPE (carboxypeptidase E)
- DEPP1 (DEPP autophagy regulator 1)
- SKAP2 (src kinase associated phosphoprotein 2)
- SPINK1 (serine peptidase inhibitor Kazal type 1)
- HLA-DQA1 (major histocompatibility complex, class II, DQ alpha 1)
- SFRP4 (secreted frizzled related protein 4)
- ASNS (asparagine synthetase (glutamine-hydrolyzing))
- NR2F1 (nuclear receptor subfamily 2 group F member 1)
- PBX3 (PBX homeobox 3)
- XIST (X inactive specific transcript)
- CHI3L1 (chitinase 3 like 1)
- LITAF (lipopolysaccharide induced TNF factor)
- CALB1 (calbindin 1)
- CHAC1 (ChaC glutathione specific gamma-glutamylcyclotransferase 1)
- HOXB2 (homeobox B2)
- LPL (lipoprotein lipase)
- ASPN (asporin)
- VTCN1 (V-set domain containing T cell activation inhibitor 1)

Down-regulated or lower (41):
ARHGAP29, CNN3, CRK, CXCL1, CXCL8, DDX3Y, DHCR24, DHCR7, DUSP5, DUSP6, EIF1AY, FADS2, FOSB, FOSL1, HMGCS1, HSPA1A, IDI1, IER3, IGFBP5, IL6ST, INSIG1, JUN, KLF6, LDLR, MAFF,
MCL1, MSMO1, PALLD, PLCB4, RETREG1, SERPINB2, SFRP1, SQLE, STC1, SYT1, TBC1D4, TIPARP, TMSB15A, TPPP3, TYMS, ZW10
